# CPC006 THP1 6H-dg-041-40.0

Organism: Homo sapiens
Source: Enrichr library LINCS L1000 Chem Pert
Set type: genes differentially expressed after treatment with a drug or compound
Resource: https://clue.io/

Up-regulated or higher (113):
ABCF2, ABR, ACKR4, ADAMTS8, ADCYAP1, ADGRL4, ADH5, AGPAT5, AKAP13, ALMS1, ANKRA2, APMAP, ARID4B, ARIH1, ARNT2, ASH1L, ASPHD1, ASRGL1, BAHCC1, BCL2, BLK, BTF3P11, C2CD5, CALHM2, CAPN10,
CASP1, CBLL1, CCL25, CCND2, CCP110, CCR1, CDC14B, CDH3, CEP76, CFH, CMAS, CMPK1, CPD, CRIM1, CYB561, CYP51A1, DDX31, DDX4, DMWD, DNAI2, DPYSL4, DYNC1LI2, ENPP1, ERG, FAM131B,
FBXL12, FBXO9, GAPDH, GJB3, GPC4, GYS1, GZMA, H2BC8, HDC, HHLA1, HLA-DRA, HUNK, HUS1, IFT81, IGHM, INF2, IREB2, ITGA4, ITGA8, KBTBD2, KLHL26, LDOC1, LSM14A, MAP7D1, MARS1,
MLEC, MNAT1, MSX1, NEU2, NOX4, NPHS1, NPM1, NPRL3, NR3C1, NUP214, PCDHB17P, PDGFRA, PDIA5, PIGF, POU4F2, PPM1H, PPP2R3C, PRKCI, PTN, RPAIN, SHTN1, SORBS3, SYK, TAX1BP1, TBC1D1,
TGFB2, TLCD3A, TM4SF1, TMEM230, TXNRD1, UBQLN2, URI1, VAPB, XPNPEP2, ZKSCAN4, ZKSCAN5, ZNF512B, ZNF768

Down-regulated or lower (57):
CD68, IFT122, FN3K, ACAA1, CYP2A7, CD320, CCL13, TIMM22, HFE, ANO10, EED, ETV5, ATP6V0C, ASAP3, IFNA2, SCP2, DNPH1, CTSD, ETNK1, FAM50A, CCND3, ALDH6A1, PFKL, FN1, COMT,
OLFML2B, DBR1, TIMELESS, CMA1, ABCE1, ATP6V1D, CDC45, PDLIM1, CDK7, FBN2, CETN3, ACTL7A, ABHD2, RMC1, ASS1, KPLCE, PRY, CNOT4, EML3, API5, CRTAP, APC2, ATXN7L1, KNOP1, HLA-C,
AKR1C1, GNA12, COL18A1, PTK2, SCAND1, FH, CIAPIN1
